Set: CRCGN014_HEPG2_24H:C01
Species: Homo sapiens
Database: Harmonizome dataset Carcinogenome Chemical Perturbation Carcinogenicity Signatures
Description: n,n-dimethyl-4-aminoazobenzene 40.0 um perturbation at 24 h in HEPG2 (Carcinogenome)
Set type: small molecule perturbation
Association: gene-small molecule perturbation associations by differential expression of gene following small molecule perturbation
Measurement: gene expression by L1000 assay

Increased expression (1000):
E2F2, RPL39L, CCDC92, ADGRE5, SQOR, RPP38, ABCC5, HERC6, P4HTM, PPARG, MOK, CARMIL1, NANOS3, AMDHD2, EPHB2, BACE2, PFKL, GNAI1, TXNRD1, TIAM1, MINDY1, MAPKAPK2, CACNA1B, ADRB2, MICALL1,
ABCB6, EPN2, ABHD4, CCL1, CDPF1, NOL3, CEND1, ABHD6, IL3RA, SOD1, KDM5A, GATA3, CBR1, ACBD4, PWP2, RRAGA, TSPO2, KCNAB3, SLC75A1, TRPM2, HROB, CCL2, MELK, PTP4A3, MCOLN1,
TBXA2R, NPY4R2, AIRE, MAP7, CCNF, TEC, CLPX, LIM2, POMT2, INF2, CTSL, KCND1, DGKG, ARHGAP4, GPER1, EPHA3, DGKQ, CCKAR, GSTZ1, IL22, TBC1D10C, SCTR, HKDC1, KCNH4, DRD5,
C2CD2, EMX1, DAAM2, OR3A3, IL36A, REG1B, ZNF589, SHH, PCDHB1, EFR3B, CT55, EHMT1, FSTL4, PCDHB11, PTBP2, TRPC7, CPB1, RAX, ZBTB25, TTC21B, APLNR, TREH, DRP2, NKX2-8, IL24,
APBA1, LMTK1, SKIC2, UPK2, ARR3, BEGAIN, GPR50, OR1E2, RCVRN, AMHR2, CTRL, CNTN2, CLBA1, GJC2, LNPEP, FAH, RAP1GAP, GPT, OVOL3, HPSE2, PAX1, ADGRB1, TRAPPC10, SSX3, SLC5A7,
HIP1R, OSBPL7, ERCC4, GCM1, NUDT9, CELA2B, LOC107987479, IKZF1, SLC6A11, PAX7, FER, GPR75, LGSN, DNAJB2, GRK1, UBQLN2, GEMIN7, P2RX1, ADM2, H2BC21, BZW2, SQSTM1, NOSIP, AMN, EVX1,
EYA1, TMEM143, POU3F3, PCDHGA9, PKLR, PHOX2A, LINC02210-CRHR1, NEUROD4, CHRNE, HCN4, HTR1D, TRAIP, WDR4, CASR, MRLN, IL13, CHRM5, GALR2, IL2RA, HERC3, CRYZL1, GJA3, LSR, NPPA, IKZF4,
TAS2R13, AGL, REM1, FFAR3, KCNQ4, SSX2, TNRC6B, CGB8, TUBA8, TRPA1, PSMB10, BTNL3, TEX28, CASP10, SLC22A1, HEYL, SH2D3C, PDCD1, HOXA2, OR7A17, GOLGA6B, FOXE3, KIF5C, CYP4F2, LGALS14,
OR10H3, PRSS2, SNAP25, CELA3B, SSTR1, PNKP, NCR1, PIK3R5, PROP1, INPP4B, CPA2, ADAM20, CHRM4, PDE2A, PDE11A, TPSG1, TSC22D4, FKBP6, CASP2, RUNDC3A, OMP, TSSK1B, ODAD2, NCOR2, ADAMTS7,
KCNQ3, IRF5, SLC9A5, MTMR10, MAPKAPK5, GPR27, FOXD2, RSPH10B2, LOC124906280, DRD2, CCR8, RLBP1, SPATA31A3, HAPLN2, PDE7B, KRTAP5-3, PHAF1, YIF1B, TRPV5, CHAF1B, GABRQ, GAGE1, APOA4, CCDC9, INTS3,
TBX4, GFRA3, GABPA, FAM53B, PRSS58, GLRA2, HTR1F, INPP5J, FOXH1, IQSEC2, OR5I1, CYP2A6, CIBAR1, TET3, GHRHR, SIGLEC9, SLC10A1, NSMF, MAP3K10, OSGIN1, CDX4, PRSS3, ULBP1, CASS4, RIPK1,
KIF17, TMEM8B, MRM1, MTNR1B, HOXC5, LGI2, FAM163A, NUP133, PFKFB4, OR10H1, PRLH, DLX6, TPSD1, FBXW10B, HLCS, S100A5, SLC13A4, PDZD7, OBSCN, ZSCAN2, ATP7A, CNTN5, GPR173, MROH7, MST1R,
FSCN2, CCDC134, ZCWPW1, NCAPH2, KLHL36, SLC12A7, FGF6, MMP17, HRH2, TBCEL, SCN8A, KRTAP2-3, PNLIPRP1, LOC122526780, SSX5, SH3BP1, FN3K, KCNA10, SRC, IL21, CYP2C9, LHX3, SLC5A2, APOBEC3F, SSX4B,
ITIH4, GABRG3, PRSS50, CHRNB4, OR2S2, CYP46A1, SHBG, BICRA, REEP2, CRYGA, PNMA3, WDR25, ABO, OR1G1, MEGF6, UTY, APOL5, RRAGB, CD5, ALX4, RAB40C, NR1I3, GABRR2, CYP4F11, PRRG3,
KCNG2, MCHR1, QSER1, FGF8, CTRB2, MAPK4, ASIC4, CHRND, EVC, SHOX, CEACAM4, INSL6, RNASE12, FABP6, LRRC3, KANK3, FRY, WWOX, PDYN, OXT, ONECUT1, MED31, BAAT, OR1D2, SEMA6C,
PRKCE, WNT7B, ZNF358, KSR1, KCNJ10, HNF4G, PICK1, KISS1, APCS, C2CD3, CABP5, GAL3ST4, GNG13, SLC18A1, DOC2B, ST8SIA2, CHRNA3, ALDOB, MMP27, MATN1, NME8, SH3BP2, DNAAF8, ZNF442, ZNF639,
GUCY2F, CELA2A, CLDN14, RCBTB1, ST3GAL5, STIMATE, RGS14, FBXL7, FBXO22, SCT, MATN4, SEMA6B, NTN1, AFF3, CBR3, KCTD17, CLPS, NRG2, SYTL3, DNAH17, SLC27A3, EGF, LRRTM2, PHKG2, MASP2,
ANGPT4, QPCTL, CLCN2, CDC45, PGPEP1, DYNLT3, OR1D4, CRHR2, TFDP3, PRH1-TAS2R14, ZNF660-ZNF197, GJA5, KDM3B, SIGLEC8, DDX51, MELTF, MPP2, GRIK4, HAND2, PCDHA3, MNMIP1, C1QTNF1, FEV, AQP6, CRX,
OXCT2, PSG2, CAPN11, RAPGEF1, COLQ, KLHL9, CACNA1C, OR52A1, CCDC70, CCDC177, ULK1, HOXA4, WNT16, CHRNA4, CYP1A2, RNF122, POM121L2, NECTIN1, DUSP28, GNAT2, AGAP2, ZNF142, TMEM223, PLCD1, APH1B,
RAB40B, PRR36, ISL1, IFNW1, PRDM5, JPH2, RFX3, FUT5, BCL2L10, CBX2, TCP11L1, DUSP8, TRHR, MAPK8IP3, PLA2G2E, SUV39H2, CST8, ABCC8, WDR44, SLC66A3, ZBTB32, GJA8, TREM1, ALKBH1, DIO3,
AARSD1, TAF1C, SCN10A, ALX3, LINS1, GPR132, CTRC, MAP4K2, OR2H1, TADA2A, IL10, TSHB, SBDS, INPPL1, PTGER1, OPRD1, PRDM16, DNAH2, KIF26B, SLC18A3, GPR45, CUZD1, ADPRH, TNK2, ZBTB39,
SFTPB, POU2F2, CBL, NEUROG2, ZFP91, KLF15, SLC16A8, NGB, SENP2, MLYCD, LRRC37A3, RASA4, ADAMTS9, KCNH1, ACADS, MCCC1, NHLH1, TACR2, UCP3, LMAN1L, ADRA1D, PTCRA, ZNF280B, DLX4, VSIG2,
KCNK13, CCDC82, CYTH3, CHRD, ABR, HBQ1, CNTFR, CEP85, C8G, ZNF557, GDAP1, DUX4, POM121, CDY1, YTHDC2, ADAM11, MTNR1A, IFI35, KDM4D, OCRL, AANAT, TMPRSS15, FAAP20, VIPR2, IFNA7,
CA6, NLRP1, CACNA1F, CDKL5, POU6F2, SLC6A13, PHYHIP, SERPINI2, ERN1, NKX2-5, SFMBT1, SEMA7A, IKZF2, NMUR1, COLEC10, GLP1R, PLS1, TEX13B, TMEM74B, ZZEF1, ANKRD26, SPINT4, P2RY6, RHCE, SARM1,
VWA7, LOC102723996, SAGE1, FSHB, NR3C1, INSRR, SLC7A6, ALOX12, GBX1, KCNK1, ADAM30, NKX2-1, BPY2B, RFX1, TLR6, CCDC57, FGF16, OPN1SW, ITPK1, GUCA1B, TAS2R8, RELB, ARHGAP24, XCR1, KIAA0513,
CDON, HOXA3, PRKCG, YJU2B, TATDN2, ADGRB2, PITX3, INPP4A, COQ8B, NOX3, PYGM, BMP8B, PSPN, RDH16, MUC13, GIT1, OR2F2, SLCO1C1, KRI1, KCNC1, PIR, NPIPB6, SBNO1, BMP10, RBMS3,
DOT1L, GJD3, NEUROG1, SYNJ1, HCN2, POU6F1, IL12A, NOVA2, OPRL1, OR2B6, CYP3A4, PTPRN, REG1A, RDH8, LMTK2, LONRF3, SCRT1, CACNG1, NR6A1, RHD, CETP, NSD1, CABYR, UGT2B4, S1PR5,
CEP131, IDUA, OAS3, SLC22A14, ZNF839, CHD3, G6PC2, IFT56, TAS2R7, BRF1, MYO15A, SLC9A3, SMIM40, OR2F1, UCP1, HTR1B, TTC22, LGALS13, KRT3, PMFBP1, PRSS53, GATD3, MX1, GFRA2, SCAMP5,
JADE2, B4GALNT1, PRAMEF10, TULP1, CA5B, INO80D, AKAP3, TAS2R16, OR2J2, DNAAF3, IGFALS, NDOR1, HAVCR1, NPVF, NTSR2, SLC22A2, OR10H2, CDK2AP1, CPLANE2, ART4, PLPPR4, PLEKHA8, GBX2, GABRB3, SKAP1,
ZNF507, ZBTB44, NLRP2, FOSL2, UGT1A10, AAGAB, ANO10, NTN3, IRS4, MLH3, DAO, RSPH6A, HAND1, IL12RB1, IL9, TRAPPC9, FETUB, GSTT4, CENPO, RGS7, AIPL1, GPR31, ZNF26, KRTAP1-3, IQSEC3,
LRIT1, LUZP4, RPGRIP1L, GALNT8, HOXD3, UNC93B1, SSTR4, COPZ2, ETS2, CTF1, CHRNB2, AHI1, TACR3, IAPP, ENTHD1, CASZ1, SGCA, PRAMEF13, PAX4, MCPH1, OR10J1, EYA3, HDGFL3, FBXO2, SHC3,
HTR3B, FCHO1, MCF2, BLTP1, GPR135, TAC3, NMBR, SLC4A5, ADAM10, DMPK, NOTCH1, PCDHA10, KIFC3, CNTLN, TMLHE, EFNA2, SPATA6L, BPHL, KAZALD1, CYTH4, SIM1, KCNC3, TBC1D3G, THRA, DNAJC1,
CPT1A, NPFF, KLHL1, FOXP3, DTX3, HOXA10, ST8SIA3, NSD3, OR2J3, PHKG1, PLOD3, C1QL1, VCX3A, HS3ST3B1, CCDC40, OR10C1, EMILIN2, MAGEB1, S1PR2, DNAJB5, SRCAP, PTPRT, TBX5, ATG10, NXPH3,
PADI1, ZNF654, BMPR1B, SSX1, TKTL1, GNAT3, CSDC2, FBXO40, GAN, H1-1, TRIP11, WIPF2, NSG2, NT5DC3, GHSR, UPK3A, CRYBA4, C8A, LILRB1, FOXD3, DGAT1, LILRA5, OPRM1, THRB, CHRNA2,
PARP11, SNPH, SPTBN4, ADCYAP1R1, OCM2, CAPN5, PRMT7, HSD17B14, RARA, FBXO24, IL5, CACNA1E, H4C7, LMX1B, OGFOD2, NPHP1, TESMIN, B3GALT1, SYT13, IFNA1, PDZRN4, FGF22, NEK9, ANKMY1, OLIG2,
CDH20, CD80, ADAM18, ADGRL3, SLC6A7, IRGC, ETNPPL, HOXB1, RAB40A, ENGASE, ALK, HAPSTR1, CPNE7, EXOG, CER1, UST, PPFIA2, OR1E1, CELA3A, MYO1A, NCR2, JAG2, AQP2, CFAP69, WDR55,
GSTA3, LINC02854, CATSPERG, SNAI1, OR11A1, WRNIP1, ZNF343, NOX5, FRAS1, PCDHA2, PNLIP, CYP2A7, ADAM21, PHEX, F9, POU3F4, ADAMTSL4, RAD51D, PRDM11, LCT, ZNF254, MUC3B, RGS11, FOXB1, ZNF280A,
KCNV2, ZNF225, NPC1L1, TNFRSF1B, ADGRG1, CCL11, UBOX5, CYP2C19, NECAB2, PRB2, MPPED1, INS, FAM76A, MINDY3, NFX1, PPEF2, RMC1, LFNG, TBXAS1, CSH2, HABP4, TBX6, DCUN1D2, PARPBP, APBB1,
P2RX3, PLCH2, SLC48A1, NHERF4, CTRB1, LHB, NEURL1, PITPNM3, ZNF446, ZIC4, TDRKH, LRIG3, AGTR1, GPR17, CSNK1G1, IFNA21, ANGPTL3, SAP25, P2RX6, PHF14, TCF15, LILRB2, ACADSB, PPIL2, CFAP410,
IPO8, POPDC2, CREBZF, HID1, CYP2B6, DIPK2B, TAS2R4, NKAIN1, BIRC2, MYH14, TLX3, PSORS1C2, BMP15, PTH1R, DENND1A, AMELY, MKLN1, HMGXB3, CWC25, FSHR, ATXN7L1, PLA2R1, PARD6B, CEP41, NTNG2

Decreased expression (399):
CDC20, NT5DC2, IARS2, ADI1, GTPBP8, DNAJA3, RPIA, SLC5A6, CDKN1B, POLR2I, PEG10, TSPAN4, CNDP2, MRPS2, MRPS16, HSD17B11, ZDHHC6, PPP2R3C, DSG2, HERPUD1, DUSP6, TRIB3, TARBP1, NCK1, UGDH,
CCDC86, LDHD, NUP85, TLCD3A, CAB39, PLK1, SLC7A5, LYPLA1, PGM1, SCAND1, PCNA, CETN3, TLE1, SLC25A13, COG7, RGS2, PGAM4, MRTO4, FGFR4, PKIG, ITFG1, CRYZ, PTPRK, MRPS7, HAT1,
C2CD5, YARS2, THAP11, HACD3, CCNB1, LAP3, NVL, ISOC1, COX6B1, GOLT1B, CPSF4, MRPL58, CD320, NUDT15, CDC25B, ZMIZ1, TIMM9, LSM5, MCFD2, SPAG4, TM9SF3, TBCB, UBA2, EPB41L2, MAPK13,
TRMT112, ALDH9A1, EXOSC8, ITGAE, YTHDF1, RRP12, TUBB6, IFRD2, SLC66A2, ACTR3B, ITGB1BP1, PCGF1, COG2, RALA, DHRS7, TNFAIP3, PSRC1, FASTKD5, BNIP3L, FSTL1, HMGCS1, MRPS35, GEMIN6, ISCU, IDH1,
MRPL46, AHCY, PSMD8, YBX3, CCNB2, AP2S1, CTNNBL1, MRPL35, AURKB, DUSP11, PTCD3, SAC3D1, MYL6B, HMG20B, PPT1, MRPL23, PTTG1, DNAJC9, KDM3A, CCL20, SPRY2, PSENEN, NIP7, RAI14, PEG3,
BABAM1, HMGA2, NOP10, LRRC47, TMEM258, STUB1, UROS, ERBB2, DNM1L, MINPP1, NAGPA, GNL3, BET1, RPS9, TIMM13, SPCS1, PDGFC, SNX17, HSPE1, FASTKD3, UNC50, NCAPD2, PHB2, UTP20, DCK,
PSMD6, ELP5, HRAS, ITGB3BP, SPRY1, ISG20L2, KLHDC3, LAPTM4A, RFC2, NTAQ1, FAM3C, SS18L2, GOLGA8A, PLOD2, MAIP1, NUP93, HSPA5, MNAT1, COA3, FBXL12, S100A4, MICU2, OGFOD1, RPL36, C1QBP,
TBC1D4, TAX1BP3, NDUFA10, RPS16, ESF1, TOMM6, NR2F6, SRMS, CUL1, ICE1, NDUFS4, NFKBIA, CALML5, DPYSL2, RNF167, HACD2, TUBB4B, MRPL34, ATRAID, ESYT1, MDH1, KRT23, FAT1, SGK1, SLC6A14,
POLR3E, RPL7A, NUAK1, CSF2RB, NFU1, TNFRSF21, FAIM, LIN37, MYDGF, BSG, UBE2E3, DDX47, CDK1, PAM16, RND3, GUSB, LOC107986346, DYNLL1, SNRPE, PECR, LCMT1, OSBPL1A, ANXA1, PLS3, IMPDH2,
UQCR10, UQCC1, SHMT2, IER5, GALNT1, UQCR11, CCDC59, PPP2R5E, PALM2AKAP2, RPS4X, ABCE1, SEC61G, AGMAT, FDFT1, MRPS15, ZNF146, WDR12, MRPL16, RTCB, UAP1, MRPS22, LSM7, MEA1, BANK1, RGS19,
GNA11, COL1A2, RCC1L, IMP4, RAB5IF, DNAAF5, ALDH7A1, RPL21, PRPSAP1, VPS4B, PABPC4, TUFM, FJX1, GRPEL1, HEATR1, MTRR, MRPL15, MRPL17, OXR1, LHFPL6, ATP6V1D, CCT4, EMC7, TOP2A, REXO4,
STAT1, USP39, MSMO1, PPID, BTBD2, DBI, SQLE, TIMM10, LSM3, GGCT, BMAL2, COL3A1, MRPL3, USP6NL, METTL9, SNRPG, AUH, UTP18, VAC14, RPS27A, MAMLD1, NDUFA3, STAP1, ACSL3, SPATS2,
UGP2, SERPINF1, RALY, RPL12, CHIC2, CHI3L2, RBM39, PTPRM, BFAR, PDIA6, NME2, EIF3I, CNIH1, RPS21, ERGIC2, RPS17, TFRC, RPL3, CRK, RIC8A, LAS1L, A2M, TGOLN2, THOC7, MTX2,
APMAP, EDN1, EMC6, RNASE6, RBM42, HLA-DMB, LYZ, NELFB, TIMCC, ZW10, ACTA2, PCYOX1, SERPINE2, FOS, TRAM2, CAPZB, EIF3CL, RPL29, NDUFB11, ZWINT, NXT1, PAPSS2, SDAD1, TPM4, MRM3,
PPP1CC, MMADHC, TSEN2, CCDC85B, IDH3B, CCT5, NDUFS1, IDI1, RPL32, EEF1B2, TMEM33, INHBB, STOML2, POLR3K, PNO1, KANSL1, SNRNP25, COMMD1, CNIH4, TARBP2, ASRGL1, P2RX5, UCK2, CPVL, TMA7,
CXCL9, DERA, MAGT1, FAU, TXNDC5, RPLP2, AMMECR1, SPHK1, EIF2D, PTPRA, GNAS, ACAA1, RPS10, RPL23A, THOP1, MRPS33, NUP54, TMEM147, CHMP4B, MRPL11, PTBP1, IGFBP2, EBAG9, ALDH1A1
